CPC015 MCF7 6H-nocodazole-10.0
Homo sapiens, Enrichr library LINCS L1000 Chem Pert

Set type: genes differentially expressed after treatment with a drug or compound
Resource: https://clue.io/

Up-regulated or higher (24):
AQP1 ATG12 CREB1 CTSL CYLD DBI DNM1L INPP5B KERA LRP3 MOG NFIB PRPF18 RGS10 SIGLEC8 SPICE1 TAF6 TALDO1 TOR1AIP1 TRAM2 UCP3 XK ZNF821 ZNF83

Down-regulated or lower (7):
- C11orf71 (chromosome 11 open reading frame 71)
- PMAIP1 (phorbol-12-myristate-13-acetate-induced protein 1)
- HOXB8 (homeobox B8)
- CD164 (CD164 molecule)
- RETREG2 (reticulophagy regulator family member 2)
- CSNK1A1 (casein kinase 1 alpha 1)
- GATA3 (GATA binding protein 3)
